CPC006 HEPG2 6H-BRD-K01868942-160.0
Homo sapiens, Enrichr library LINCS L1000 Chem Pert

Set type: genes differentially expressed after treatment with a drug or compound
Resource: https://clue.io/

Up-regulated or higher (25):
AAGAB, ACAA2, ADH5, ARHGAP28, ATP6V0A4, BATF, CA12, CACYBP, CENPM, CHRDL1, CLPX, COPZ1, CPS1, CYP51A1, DSG2, DYNLT3, GNB5, HBS1L, KNOP1, NAXD, NSUN5, OGFOD1, P2RY14, RABGAP1L, VCL

Down-regulated or lower (33):
VIPAS39, APMAP, PPIA, ARL6IP1, PDE4DIP, FAM149B1, CASP10, LMX1B, CDC14B, DNTTIP2, ASCC3, RASGRF1, CASKIN2, LRRC41, DRAP1, EIF4B, LINC00472, CAPN10, KRT31, BRCA2, GAR1, ATF4, IL22RA1, APEX1, C2,
ARL6IP4, LPGAT1, AAK1, AOX1, ASH1L, PPFIBP2, CORO1A, CARMIL1
